Organism: Mus musculus
Source: Enrichr library HDSigDB Mouse 2021
Set type: gene signatures collected for Huntington's disease research
Resource: https://www.hdinhd.org/

Genes (391):
Tmed4 Dbt Kcnk3 Ghr Sh3rf2 Rab11fip3 Ift81 H2bc21 Irx4 Rdh14 Pex6 Tuba4a Psme1 Snrk Ctnnal1 Dpy30 Drc8 Txlnb Tma16 Med16 Rcsd1 Magix Tmem223 Atpaf2 Tecr
Abcf1 Plpbp Ttll1 Gnpat Retsat Nhlrc1 Coq6 Gna12 Fgfbp3 Rom1 Rhobtb2 Mkks Strip2 Camta2 Cd274 Tcim Guk1 Plaat1 Entpd4 Ndufs2 Acsl1 Smtn Gucd1 Slc25a12 Dgcr6
Pdk2 Rnf5 Acads Mavs Oxnad1 Fndc5 Hcn2 Lims2 Ttc19 Pank1 Ldhd Tbc1d10c Ldb3 Bzw2 L2hgdh Vldlr Rnf114 Myom1 E2f6 Sgca Naa35 Fam76a Hspd1 Ubap2l Egln1
Srrm2 Mybpc2 Fkbp4 Akap7 Tcea3 Oplah Rap1gap2 Idh3a Fbp2 Spryd7 Kmt5a Trim54 Slc22a5 Tmem38a Gmpr Lmf1 Dhrs4 Ndufa6 Mmab Dpysl4 Snx4 Myzap Mrpl4 Slc25a11 Rassf3
Ky Ppm1k Alpk3 Ephx2 Ckm Echdc2 Sptb Acvr2b Actb H4c6 Pfkm Tsc22d1 Tmem117 Pygm Acad8 Pfkl Mylk3 Tmem82 Lrrc39 Coa5 Insr Tnnt1 Kcnv2 Fmc1 Flvcr2
Mcf2l Gpr22 Inpp5e H2bc15 Adi1 Hsp90ab1 Nqo1 Zdhhc7 Cep112 Ppif Cd300lg Uqcc1 Slc47a1 Tmem141 Cyfip2 Dele1 Saraf Etfdh Lrtm1 Ndufaf1 Cycs Ndrg2 Pcca Synj2bp Mrrf
Asb10 P2ry1 Wipi1 Pgm5 Plin5 Ndufb6 Oxct1 Slc25a42 Pccb Fam131a Rmnd1 Abcc9 Klhl24 Inpp5a Sncg Aqp1 Acy3 LTO1 Mov10l1 Rbm38 Mdh2 H2bc12 Mpv17 Gnb3 Slc25a20
Naprt Map1lc3a Romo1 Stradb Grhpr Eif4a2 Nudt8 Pxmp2 Tmem50b Apbb1 Art5 Aifm1 Lysmd4 Chpt1 Macrod1 Fgf13 Ttn Mybpc3 Grb14 Rtn2 Fxn Mrps27 Fastkd1 Tango2 Rhot2
Ccser2 Rsl24d1 Cdh13 Supv3l1 Klhl31 Mcrip2 Cpeb3 Tnni3k Igsf1 Mrps25 Plekhf1 Ulk2 Prdx5 Srpk3 Ndufb7 Gstk1 Aven Esrrb Tmem70 Dtna Cryab Lsmem1 Acss1 Gchfr C1qtnf4
Gpsm1 Klf9 Pik3ip1 Dlat Ahrr Gzmm Asb2 Cdc34 Tsnax Akap1 Rab3a Mlxipl Slc25a26 Acss2 Adprhl1 Ivd Yipf7 Cisd1 Cmtm8 Fahd2a Lman2l Grsf1 Cmss1 Schip1 Plin3
Oxld1 Fbxl22 Mtfp1 Pink1 Coq7 Spryd4 Pcyt1a Setd3 Trap1 Lrrc20 Rab5a Psma3 Mreg Cluh Nrap Sh3kbp1 Tfpi Ptp4a3 Ano10 Ric8b Fxyd1 Bckdha Ctf1 Lrrc14b Optn
Flt1 Entpd5 Suclg2 Ptgr2 Itgb6 Khdrbs3 Tmem143 Scn4b Foxred1 Pbp2 Tmem218 Gcdh Dcakd Cavin4 Ndufa8 Whrn Polr2j Rdm1 Cep85 Gpt Asph Sptbn1 Fam234a Ccdc117 Cacnb2
Rcan2 Gab1 Pgap2 Rxrg H2bc9 Dgat2 H2bc14 Lgals6 Wnk2 Mrpl55 Mtch2 Timm21 Nipsnap2 Abhd18 Alpl Myot Ifngr2 Pdp2 Dcun1d2 Gatb Cog6 Cpt1b Dct Tmod4 Tmem63b
Kank3 Tef Rarb Slc25a47 Sgcg Ipo13 Slc12a7 Lynx1 Perm1 Klhl38 Sirt2 Abcf2 Lrrc10 Ppp3cc Lmtk2 Dag1 Ppa2 Slc22a1 Dlst Mrm3 Coro6 Cacna2d1 Msrb2 Snai3 Poldip2
Ogdh Acaa2 Plin4 Apip Syngr2 Smyd1 Myo18a Pacsin3 Ak4 Nutf2 Fastk Cryba4 Eef1a2 Rapgef4 Dexi Tmem150a Rilp As3mt Tufm Dhdh Nacc2 Hjv Rpl3l Phtf2 Hrc
Acadm Abhd5 Abcb8 Slc41a3 Aldh4a1 Pabpc4 Tmc7 Srl Kcnip2 Ptges3l Slc4a3 Klhdc1 Ank1 Scube2 Prxl2b Mif4gd

Gene list: Down-regulated Genes In The Heart Of Dox Treated FRDAkd Vs WT Mice At 12 Wk GSE98790
Study: GSE98790
